# LJP007 HA1E 24H-GDC-0068-3.33

Organism: Homo sapiens
Source: Enrichr library LINCS L1000 Chem Pert
Set type: genes differentially expressed after treatment with a drug or compound
Resource: https://clue.io/

Up-regulated or higher (24):
AKR1C1, AKR1C2, ANKRD36B, C2CD5, CCL2, CILP, COL1A1, FCGBP, GAS6, HTRA1, IRS2, KRT19, MSRB2, MYO5C, PHKA1, PRDX2, RHOBTB3, RTN2, SATB2, SOD2, SPRED2, TMEM158, TPR, TTC3

Down-regulated or lower (36):
- EIF5 (eukaryotic translation initiation factor 5)
- HLA-DPA1 (major histocompatibility complex, class II, DP alpha 1)
- IL32 (interleukin 32)
- CYTL1 (cytokine like 1)
- ID1 (inhibitor of DNA binding 1)
- LSM5 (LSM5 homolog, U6 small nuclear RNA and mRNA degradation associated)
- SCD (stearoyl-CoA desaturase)
- KRT7 (keratin 7)
- ZSCAN18 (zinc finger and SCAN domain containing 18)
- ALCAM (activated leukocyte cell adhesion molecule)
- MME (membrane metalloendopeptidase)
- IFI44 (interferon induced protein 44)
- PACSIN3 (protein kinase C and casein kinase substrate in neurons 3)
- STC2 (stanniocalcin 2)
- EFEMP1 (EGF-like fibulin extracellular matrix protein 1)
- CLIC3 (CLIC family member 3)
- KRT16 (keratin 16)
- UCHL1 (ubiquitin C-terminal hydrolase L1)
- CYP51A1 (cytochrome P450 family 51 subfamily A member 1)
- PSMF1 (proteasome inhibitor subunit 1)
- TFAP2B (transcription factor AP-2 beta)
- FDFT1 (farnesyl-diphosphate farnesyltransferase 1)
- NTRK2 (neurotrophic receptor tyrosine kinase 2)
- JCHAIN (joining chain of multimeric IgA and IgM)
- GSTP1 (glutathione S-transferase pi 1)
- VDAC1 (voltage dependent anion channel 1)
- EIF5A (eukaryotic translation initiation factor 5A)
- MARCKS (myristoylated alanine rich protein kinase C substrate)
- ZNF274 (zinc finger protein 274)
- S100A2 (S100 calcium binding protein A2)
- SFRP1 (secreted frizzled related protein 1)
- KRT17 (keratin 17)
- MSMO1 (methylsterol monooxygenase 1)
- PLBD1 (phospholipase B domain containing 1)
- TUBA4A (tubulin alpha 4a)
- BIN1 (bridging integrator 1)
